CPC013 PC3 24H-s1040-10.0
Homo sapiens, Enrichr library LINCS L1000 Chem Pert

Set type: genes differentially expressed after treatment with a drug or compound
Resource: https://clue.io/

Up-regulated or higher (33):
CDKN2D, SNCA, ACAN, UBQLN2, RBM15B, GRID2, IL4R, FOXRED2, EDA, FTSJ1, GREM2, PKP3, C2CD5, HMGA2, UBE2C, APOE, BCR, FDPS, STX1A, ITFG2, ATP9A, ACAP1, PLS1, HNRNPA3, AQP1,
ASRGL1, ADCY2, STXBP2, HSD17B11, INF2, RRP8, AP2S1, JUN

Down-regulated or lower (27):
- TP53BP1 (tumor protein p53 binding protein 1)
- APC2 (APC regulator of Wnt signaling pathway 2)
- AMDHD2 (amidohydrolase domain containing 2)
- ATOX1 (antioxidant 1 copper chaperone)
- ALDOA (aldolase, fructose-bisphosphate A)
- DDX3X (DEAD-box helicase 3 X-linked)
- AXIN1 (axin 1)
- BABAM2 (BRISC and BRCA1 A complex member 2)
- CTNNAL1 (catenin alpha like 1)
- MEAK7 (MTOR associated protein MEAK7)
- BHLHE40 (basic helix-loop-helix family member e40)
- RAB31 (RAB31, member RAS oncogene family)
- CALU (calumenin)
- DIAPH2-AS1 (DIAPH2 antisense RNA 1)
- ADAMTS7 (ADAM metallopeptidase with thrombospondin type 1 motif 7)
- ARL2BP (ARF like GTPase 2 binding protein)
- BLTP1 (bridge-like lipid transfer protein family member 1)
- SRPK1 (SRSF protein kinase 1)
- ANKRA2 (ankyrin repeat family A member 2)
- NUP214 (nucleoporin 214)
- ASB8 (ankyrin repeat and SOCS box containing 8)
- DNASE1L1 (deoxyribonuclease 1 like 1)
- SRPRB (SRP receptor subunit beta)
- ASB4 (ankyrin repeat and SOCS box containing 4)
- FOXG1 (forkhead box G1)
- MAPKAPK2 (MAPK activated protein kinase 2)
- RABGAP1L (RAB GTPase activating protein 1 like)
